Gene set: PAP-1
Species: Homo sapiens
Database: Harmonizome dataset DeepCoverMOA Drug Mechanisms of Action
Link: https://pubchem.ncbi.nlm.nih.gov/compound/11302540
Set type: drug perturbation
Association: gene-small molecule associations by differential expression of gene following small molecule perturbation
Measurement: protein expression by mass spectrometry

High expression (100):
- BCORL1 (BCL6 corepressor like 1)
- MAST1 (microtubule associated serine/threonine kinase 1)
- LRP1 (LDL receptor related protein 1)
- IFRD1 (interferon related developmental regulator 1)
- FRY (FRY microtubule binding protein)
- AFAP1L1 (actin filament associated protein 1 like 1)
- TTLL4 (tubulin tyrosine ligase like 4)
- HSP90AB4P (heat shock protein 90 alpha family class B member 4, pseudogene)
- TINF2 (TERF1 interacting nuclear factor 2)
- ARFIP1 (ARF interacting protein 1)
- RAB24 (RAB24, member RAS oncogene family)
- PHLDB3 (pleckstrin homology like domain family B member 3)
- SH3BGRL2 (SH3 domain binding glutamate rich protein like 2)
- GPRC5C (G protein-coupled receptor class C group 5 member C)
- MADD (MAP kinase activating death domain)
- FOXJ3 (forkhead box J3)
- TMEM38B (transmembrane protein 38B)
- HSPB1 (heat shock protein family B (small) member 1)
- PITRM1 (pitrilysin metallopeptidase 1)
- TAF1B (TATA-box binding protein associated factor, RNA polymerase I subunit B)
- LAMB1 (laminin subunit beta 1)
- COBLL1 (cordon-bleu WH2 repeat protein like 1)
- DKK1 (dickkopf Wnt signaling pathway inhibitor 1)
- PIP4P2 (phosphatidylinositol-4,5-bisphosphate 4-phosphatase 2)
- AHR (aryl hydrocarbon receptor)
- PPP1R16A (protein phosphatase 1 regulatory subunit 16A)
- RMDN3 (regulator of microtubule dynamics 3)
- FBXL14 (F-box and leucine rich repeat protein 14)
- TMEM205 (transmembrane protein 205)
- ZBTB44 (zinc finger and BTB domain containing 44)
- WDR41 (WD repeat domain 41)
- JAK3 (Janus kinase 3)
- ZBTB40 (zinc finger and BTB domain containing 40)
- HSCB (HscB mitochondrial iron-sulfur cluster cochaperone)
- ZRANB3 (zinc finger RANBP2-type containing 3)
- ALG5 (ALG5 dolichyl-phosphate beta-glucosyltransferase)
- OTX1 (orthodenticle homeobox 1)
- CDC42BPB (CDC42 binding protein kinase beta)
- DGCR2 (DiGeorge syndrome critical region gene 2)
- MPV17 (mitochondrial inner membrane protein MPV17)
- EEF1AKMT4-ECE2 (EEF1AKMT4-ECE2 readthrough)
- ACTN2 (actinin alpha 2)
- MGAT4B (alpha-1,3-mannosyl-glycoprotein 4-beta-N-acetylglucosaminyltransferase B)
- PHLDB2 (pleckstrin homology like domain family B member 2)
- SEPTIN7 (septin 7)
- MAST4 (microtubule associated serine/threonine kinase family member 4)
- TMEM135 (transmembrane protein 135)
- RAP1B (RAP1B, member of RAS oncogene family)
- AKAP17A (A-kinase anchoring protein 17A)
- IL10RB (interleukin 10 receptor subunit beta)
- POLQ (DNA polymerase theta)
- PVR (PVR cell adhesion molecule)
- ST13 (ST13 Hsp70 interacting protein)
- POLR2M (RNA polymerase II subunit M)
- GDA (guanine deaminase)
- FERRY3 (FERRY endosomal RAB5 effector complex subunit 3)
- DAAM1 (dishevelled associated activator of morphogenesis 1)
- SECISBP2L (SECIS binding protein 2 like)
- CCDC57 (coiled-coil domain containing 57)
- TMEM183BP (transmembrane protein 183B, pseudogene)
- RAB5B (RAB5B, member RAS oncogene family)
- PPP1R15B (protein phosphatase 1 regulatory subunit 15B)
- PCNX1 (pecanex 1)
- CIC (capicua transcriptional repressor)
- RALGAPA2 (Ral GTPase activating protein catalytic subunit alpha 2)
- CHD8 (chromodomain helicase DNA binding protein 8)
- GET1 (guided entry of tail-anchored proteins factor 1)
- HTATSF1 (HIV-1 Tat specific factor 1)
- LRRC8D (leucine rich repeat containing 8 VRAC subunit D)
- MPDU1 (mannose-P-dolichol utilization defect 1)
- HSP90AA4P (heat shock protein 90 alpha family class A member 4, pseudogene)
- ZBTB45 (zinc finger and BTB domain containing 45)
- FCHO1 (FCH and mu domain containing endocytic adaptor 1)
- RNF170 (ring finger protein 170)
- NAV3 (neuron navigator 3)
- CYP51A1 (cytochrome P450 family 51 subfamily A member 1)
- ZNF142 (zinc finger protein 142)
- CYP24A1 (cytochrome P450 family 24 subfamily A member 1)
- NDUFB7 (NADH:ubiquinone oxidoreductase subunit B7)
- CRLF1 (cytokine receptor like factor 1)
- FBLIM1 (filamin binding LIM protein 1)
- CLCN7 (Cl-/H+ antiporter 7)
- GLRX (glutaredoxin)
- ARID5B (AT-rich interaction domain 5B)
- RAB8B (RAB8B, member RAS oncogene family)
- KIFC3 (kinesin family member C3)
- KPNA5 (karyopherin subunit alpha 5)
- ZNF706 (zinc finger protein 706)
- GHDC (GH3 domain containing)
- TRIML2 (tripartite motif family like 2)
- HNRNPC (heterogeneous nuclear ribonucleoprotein C)
- TMEM208 (transmembrane protein 208)
- TAF10 (TATA-box binding protein associated factor 10)
- TP73 (tumor protein p73)
- PRMT2IP (PRMT2 interacting protein)
- GOLGA4 (golgin A4)
- CHKB (choline kinase beta)
- DGKD (diacylglycerol kinase delta)
- GCH1 (GTP cyclohydrolase 1)
- FAU (FAU ubiquitin like and ribosomal protein S30 fusion)

Low expression (100):
FADS1, PIP, AZGP1, DUS4L, WASF3, DNPEP, NCS1, PTPRK, CAMK1, ARHGEF3, DHRS3, SIRT7, LAMA3, FAM110C, GINS2, AGTRAP, MRPS18C, PRSS8, ABCA7, CALD1, NUTF2, DENND2D, SPTBN2, TBX3, ARMCX5,
VIRMA, EAPP, SPIN1, ADGRF1, GDF15, ENO1, RALGAPA1, HMGB2, POLR2K, CAMKMT, QTMAN, MSANTD3, RELCH, TXNL1, LTBP3, GPR107, MPP1, ANKRD40, RBM4B, TCEA2, SMAD3, FIZ1, LTV1, EHF, IFT52,
ILF2, UNC13C, TMEM63A, POM121C, ALDH1A3, CSTF1, HAUS7, FLNB, TANC2, SLC7A11, GATA2, NDOR1, UCHL3, RHBDD1, MYL12B, PIGX, SET, GOSR2, MATR3, METTL26, KIAA0232, RGN, ING4, FAM86B2, HBS1L,
LIPA, RPS27A, KRTCAP3, MCEE, DESI1, RPS29, MSRB2, PTPRD, CFAP410, ACTR6, VGF, FBN3, ABRACL, HNRNPL, COX11, HMGN3, LCOR, MTUS1, APRT, PHAF1, LYRM4, NMU, GPN3, ENTPD5, MICOS13
